Organism: Homo sapiens
Source: Harmonizome dataset PerturbAtlas Signatures of Differentially Expressed Genes for Gene Perturbations
Set type: gene perturbation
Association: gene-gene perturbation associations by differential expression of gene A following perturbation of gene B
Measurement: gene expression by RNA-seq

Increased expression (100):
CIAO3 HEMK1 YY1 BRAT1 LRPAP1 L3MBTL2 FARP2 UBE2L3 RBM27 MYO15B FCHSD2 LONP1 PTK6 SPATA31G1 ZBTB44 RUFY1 E4F1 C16orf96 ARL3 MST1 CDK10 IL17REL MAMDC4 PHPT1 MAN1B1
HEATR6 NUP188 CBFA2T2 CCDC78 TRAPPC2L BAG5 THBS4 CHGA PRKACA OAZ2 MYRF CFAP119 ZNF707 STARD5 CDH4 RABL6 LRTOMT SYNGR2 MTUS2 ANKS3 PHB2 SLC15A3 PRELID1 SCMH1 SLC6A8
CDIP1 JAM3 PTPRS TBX1 CSPG4 TXLNA GLIS2 FGFR3 MMS19 LARP1 MTRFR PYGB HROB PITRM1 TSPAN18 AGBL3 FANCC P3H1 SGSM2 ADRM1 MGAT4B SLF2 DNAJB5 DDX19A GSDMD
PDCD11 YARS1 CASTOR2 MAPK15 EHBP1L1 DNAAF8 TIGD7 SFI1 FER1L5 NAT9 ZBED4 AEBP1 CPLX2 TRAPPC14 EFEMP2 ACP4 ATP2A2 POLM NFAT5 SAMD1 KIRREL3 EIF4B UBE2S SPAG8 MYH7B

Decreased expression (69):
RORA, PATE4, MX2, ACO1, STXBP5L, RAB23, FRMD4A, GLS, TLDC2, MAP1B, SPRYD4, DARS2, CEL, FAM184A, FN1, BBS4, MAGI3, PATE3, EMCN, RNFT1, OGN, ASIC2, RNF212B, ZNHIT3, SBF2,
CYREN, SPON1, ASB18, GNAT2, TRIM13, CTHRC1, NRG4, ZC3H14, ANGPTL6, LMO3, HVCN1, OR8D1, SP140, MTIF3, TUBA8, ASPN, CISD3, OSBPL10, CDKN2B, APLP2, CENPO, CAPN12, PPP2R3C, MATN2, PM20D1,
ECM2, SLC24A1, AKT3, PKHD1L1, STK24, GLRX2, CLUL1, OR8B8, SUV39H2, SFT2D3, TSHZ2, REEP5, PRIMPOL, ATP5MC3, NECAB1, CHRND, WWP1, LOX, KCNH8

Gene set: Perturb_2442_KD_DDX5/DDX17_SRP098687
KD perturbation targeting DDX5/DDX17 in breast cancer cell MCF-7 cell line (Study accession: SRP098687) (PerturbAtlas)
